# Effect Lsd1 Depletion Oocytes GSE73803 1

Organism: Mus musculus
Source: Enrichr library RNAseq Automatic GEO Signatures Mouse
Set type: genes differentially expressed between conditions of a GEO RNA-seq study

Up-regulated or higher (250):
Prr13 Bcat1 Ccdc88a Dcn Ctla4 Emd Adamts9 Peli2 Phkg1 L3mbtl3 Hephl1 Nrcam Wdr70 Lyn Tcf4 Mbp Plekhb1 Batf3 Schip1 Ahnak Gm13331 Tulp2 Appl2 Pole3 Ccng1
Cdc25b Fancd2 Nox1 Upk3b Dapk2 Klf11 Tmem237 Zcchc7 Zfp512 AW551984 Tuba1b Arsb Arl2bp Ptgr1 Hnmt Cyp19a1 Capstert Hoxa7 Gdf9 Cobl Acer1 Meioc Unc79 Isl2 Fmo4
Arhgef28 Parn Arid3c Slc16a9 Phf11d Ttc39b Papss2 Fstl5 Ada Sh3bgrl Pnp Zfp940 Maged1 Adprm Gsdmc3 Fbxo15 FUT10 Gpx1 Zc4h2 Prdm1 Itgb2l Bod1 Ppil6 Capn9 Phf21a
Gm4353 Morn4 Rap2c Nphp3 Bhlhe41 Zcwpw1 Sgms2 Cacng7 Nrep Or52b6 Smim14 Sqstm1 Tmc8 Taok3 Fastkd1 Rxfp1 Actg2 Speer4b Slc23a3 Aqp11 Mt1 Mtmr11 Chic1 Aldh5a1 Cflar
Rex2 Tspan1 Oxct1 Tuba3a Mgam Trim6 Pnma5 Dppa4 Mmp24 Lmbrd1 Clgn Ccp110 Nell2 Il34 Frmd3 Zdhhc9 Dpysl5 Dtd1 Fam171b Spmap2l Fam217a Tuba1a Stx11 Bpgm Clspn
Prim1 Ptprq Ntpcr Usp11 Tfpi Ganab Gucy2c Cd4 Ttc23l Lrp2bp Glo1 Serpinb8 Zfp260 Rhobtb3 Tmem102 Atp6v0a4 Zswim5 Slco4c1 Tcl1b5 Tuba1c Ptgs2 Top6bl Arln Cimip2a Drc1
Tmc5 Coprs Or2t45 Ptpn3 Slc39a1 Macroh2a2 Zc3h7b Zfp551 Dtx3l Mansc1 Iglc2 Atxn7l1 Msr1 Fsd2 Tns2 Stxbp1 Dtna Praf2 Lrrc49 Cfap90 Emb Gca Nde1 Prcp Il23a
Il18r1 Myom2 Iftap Frk Dync1i1 Pkig Cldn15 Abca12 Sox6 MARC2 Ddx19b Zfp458 Smco4 Haus7 Gle1 Arhgap24 Zfp141 Ly96 Phyh Mad2l1bp Lrrc17 St8sia1 Capn5 Cib3 Cyp4v3
Mkrn2os Plekhs1 Cntd1 Ano7 Ttyh2 Lurap1l Tceal8 Rbm17 Nudt19 Ccdc158 Prrg4 Adrb3 Zfp870 Gpnmb Spink8 Pcbp3 Akr1b8 Snrnp70 Raet1d Fkbp9 Gab1 Slc26a5 Tmc7 Gtsf1l Thg1l
Atp6ap1 1700012B07Rik Trem1 Sat1 Nup85 Anapc11 Smoc1 Cyfip2 Tpm2 Zfp998 Mios Bst2 Slc43a1 Cfap70 Helz Grm4 Muc20 Ccdc110 Dnajc5g Cpn1 Rab25 Iqcb1 Wbp2nl Pdzd4 Rnh1

Down-regulated or lower (250):
Sox8, Rdh10, Pramel38, AC163611.2, Camta1, Tril, Ifitm6, Zfp319, Myrip, Onecut1, Ctsh, Zc3h6, Fbxo30, Hivep3, Hscb, Gm15446, Tex12, Casq2, B020011L13Rik, Ust, Hat1, Slc30a1, Trim75, Itga10, Bach2,
Tti1, Ppp4r2, C87414, Gm15542, Hhex, Ap1s2, Gm29797, Rai14, Fgf8, Tafa2, Xdh, Plxdc2, Tlk2, Nr5a2, Pramel47, Ifit1bl2, Lef1, Cd7, Cadm1, Gm4567, Rora, Iglv1, Mbtd1, Dmd, Gpr158,
Or10d5j, Ptpn12, Usp27x, Zcchc14, Noto, Neto2, Ttc34, Palm3, Zfp616, Pgm2l1, Gm21940, Rap1a, Ms4a1, Zfp964, Slc35e4, Scel, mt-Nd1, Ash1l, Jph1, Fzd7, Peg10, Bnip3l, Pramel58, Nrip1, Yars2,
Henmt1, Otx1, Pramel55, E130308A19Rik, Eif2s1, Pax5, Cep57, Crip2, Bnc1, Nedd9, Insm1, Zfp109, Zfp423, Fam167a, Dse, Bace2, Icosl, Stag1, Itprid2, Tasor2, Mier3, Pramel52-ps, N4bp1, Sp3, Dipk2a,
Qser1, Plpp6, Asap2, Cttnbp2, Epc2, Ebf3, Tob1, Usf3, Cep83, Trim36, Zbtb24, Cxcr3, mt-Nd4, B3gnt2, Smoc2, Zfp606, Pabpn1l, Nbea, Kdm3b, Steap4, Gpr155, Cd160, mt-Atp6, Bace1, Appl1,
Arl14ep, Ptger4, Lig4, Ighm, Elf2, Tyw2, Zfp612, Pramel59, Klrb1c, Cdk13, Sirt1, 1700066M21Rik, Eif4e3, Dab1, Wdr31, Aph1c, Btbd8, Slc22a28, Trpm2, Wwc1, Rbm15, Nemp1, Gm38706, Fbxl14, Obox7,
Spata21, Krr1, Tcf20, Tpmt, Zkscan1, Gm44525, Nxf1, mt-Nd2, Sema5a, Slc25a46, C87977, Pramel41, Pou2f2, Gm5946, Ppil3, Mos, Ly6e, Bend5, Kdm1a, Ctdspl, Gm3604, Klhl9, Fat3, Fam222a, Gm5177,
Gm27013, Ctdsp1, Tmem185b, Pramel57, Otud1, Slain1, Hmga2, Dock11, Hs2st1, Slc16a13, Abhd17b, Senp6, BC021891, Fyco1, Pdzd8, Zfp735, Kbtbd6, Acat1, Gm8203, AC126035.1, Slc12a2, Vps37a, Tlcd1, Unc5c, Fbxw28,
Fndc3b, Larp4, Ep300, Tubb6, Zfp108, Rmi1, Evx1, Slc72a1, Gnai1, Caskin2, Cited2, Anks4b, Meis2, Nptx2, Dazl, Nsmce2, Zfp813-ps, Mynn, Chmp1b, Add3, Emx2, Cpa1, Drc11, Gabrq, Kcnh1,
Fzd3, Siah1a, Chrac1, Cdk5r2, Coro2b, Trim30a, Tshz2, Thumpd3, Gm29609, Tfdp1, Tmem132c, Sycp2, Pramel48, Lmo4, Flrt1, N4bp2, Med21, Pdp1, Olfm1, Taf7, Nceh1, Zfp932, Abi3bp, Mab21l2, Rbm15b

Study: GSE73803
